# CPC005 HT29 24H-chelidonine (+)-10.0

Organism: Homo sapiens
Source: Enrichr library LINCS L1000 Chem Pert
Set type: genes differentially expressed after treatment with a drug or compound
Resource: https://clue.io/

Up-regulated or higher (87):
GDI2, CUEDC1, BTD, LINC00574, CYP2A7, BAHCC1, ACSBG1, PHGDH, ATP2A3, BCLAF1, HADHA, LRP2, MST1R, ANXA11, GNB1L, MIR9-1HG, CD59, SLC30A10, IFNA2, OGFOD1, ATP4A, COMT, CCDC170, PDHX, CARS2,
ACTL8, ATRAID, HOMER2, CDX4, CASP1, CHD8, ZSCAN16, PEA15, DNAJC22, ATRX, SPATA6, ARHGAP26, FAM149B1, GNL3LP1, CENPS, RASGRF1, PON1, CHRNA4, RNASEH2A, ASCL2, ARID4B, PLS3, OXCT1, ASMTL-AS1, EIF2B3,
SLC22A5, ZSCAN12, FGA, CCND3, ITGB2, ZZEF1, ADAM17, PLXDC1, ACAA2, JPT2, IMPG1, SH3BP5, ZNHIT3, PIGB, F13B, LAMP5, COPZ1, ITGB5, TCERG1, CASP10, FAM107A, DRAM1, CCL18, HLA-B, FBXO11,
ASMT, IFT74, PLSCR4, NSUN5P1, RPN1, BLOC1S1, C6orf62, ARHGAP25, ATG4A, PODNL1, SIKE1, ZNF787

Down-regulated or lower (152):
IRF5, CLTC, CA4, SYPL1, CASP10, FMO2, ABCG1, STK17A, EHBP1, CLEC16A, JMJD7, BRCA2, ATN1, DOP1A, RBM15B, EHMT1, ALDH18A1, COPS7B, BID, GTF3C2, ATF4, NNT, TM9SF3, COLGALT2, MYL9,
TOPBP1, MTCL1, MELK, HDAC6, HHLA1, RBM6, AMPD3, HNRNPH2, RHOV, GM2A, MAPKAPK2, RECK, FLAD1, CAPRIN1, AMD1, BCL10, EIF1AX, BPHL, KAT6A, DEFB1, ZNF148, ARL6IP1, ADAP1, ARID5B, DUSP3,
CDC16, ZNF83, ATP5PF, WNT6, USP6NL, CEP97, LDAH, ACTB, HUNK, NOS3, AURKA, HLA-DMB, TDRD3, AASS, TXNL4B, COPS8, GRK6, MAGI1, ALX1, GNAS, BBLN, DHRS12, ACOX3, DPM3, IQGAP1,
CCL18, GRIN1, ZNF10, BRINP3, ADGRE3, CNOT4, IGFBP1, ZNF586, ZNF862, ITGB3, CBS, DUT, ANKRD12, RLBP1, ADD2, CES3, KIF14, FERMT2, LSR, ST3GAL6, PPIA, NPHP4, CALY, BZW1, HSPH1,
BCL6, ELAVL4, RAI14, DDX3X, CCL5, LAGE3, PPFIBP2, FOLH1, DPF2, BCAR3, CALM1, CHRNA5, CTRL, SPAG7, ADAMTS7, CCDC15, LRRC41, WASF3, APBB2, KCNA2, NPBWR2, NR2F6, ZNF821, HGFAC, IL27RA,
IPO7, TMEM109, C14orf93, ALDH3A2, PIP4K2B, ANK1, CASKIN2, ASAH1, LIN7A, EPS8, PPP6R1, CALCRL, CDK5R1, HUS1, FLJ42627, DICER1, GPD2, IGFBP2, RTN3, IL17RC, CDK4, KCND3, PTPRC, TP53BP1, TMCO1,
GALR1, EGFR
